GMPPA
Homo sapiens, CM4AI KOLF21J CRISPRi Gene Perturbation Atlas, Harmonizome

Up-regulated genes (193):
ACAD11, ACKR2, ADAMTS20, ADH4, ADH6, AGAP2, AKT2, AMIGO1, ANK2, AQP6, ARGFX, ARHGAP20, ASCL5, B3GNT8, BARX2, BBS4, BMP3, BSX, BTG3, C17orf78, C1orf141, C3orf22, C6orf163, CALHM1, CAPN9,
CBX8, CCDC18, CCDC9B, CCR7, CD5, CD8B2, CDC14B, CGB7, CGNL1, CHD7, CIROZ, COPZ2, CORO6, CSDC2, CYP2F1, CYP4F22, CYTH3, DCST2, DERPC, DMRT1, DNAH14, DNAJC22, DQX1, DRC5, DYNAP,
EFCAB12, ELMOD1, ERICH3, ETHE1, FAM228A, FAM240C, FAM86B2, FAM9B, FBXO40, FGF18, FNDC9, FPR1, FXYD2, GABRA4, GBP6, GC, GINS2, GJA10, GNAT3, GOLGA8R, GORAB, GPBAR1, GSDMA, GTSF1, GUCY1A1,
GYS2, H1-6, H2BK1, H3C14, HBG2, HMGCS1, HORMAD1, HOXA10, IGFL2, IL12B, IPO13, ISLR, KLK5, LAPTM5, LIMD1, LOC102724877, LOC124906892, LPO, LRRC24, LURAP1L, LY6K, MAGEA1, MB, MCOLN1, MEIOSIN,
METTL24, MMP10, MUCL3, MYL11, MYL7, NCKAP5L, NFIA, NLRP9, NOG, NPIPB8, OCA2, OTP, OXCT2, OXSR1, PARP3, PATE4, PCDHA9, PCDHB12, PCDHGA2, PDCD1LG2, PDE6C, PDP2, PHACTR3, PIP5K1C, PLA2G4E,
PLEK2, PNPLA1, POLR3K, POU3F4, POU4F3, PPCDC, PPEF2, PRG4, PRKCZ, PRSS21, PTP4A1, PVRIG, RAET1E, RAMACL, RASGRP3, REEP2, RESP18, RGS21, RNASE11, RNF133, RSPO3, RXYLT1, RYK, SACM1L, SENP6,
SERPINA12, SKIC3, SLC2A2, SLC30A2, SLC5A12, SMCO3, SNX15, SOSTDC1, SOX1, SOX18, SPATA2, SPATA21, SPDYE6, SPINK6, SPTAN1, SRD5A2, ST6GALNAC2, STOML3, TAS2R1, TAS2R10, TCEA3, TDRD10, TFPI, TIMD4, TKTL1,
TMEM176B, TMEM87A, TNR, TRAT1, TRPA1, TSPAN32, TTC3, UNC13C, VMO1, VSIG10L2, VTCN1, VTN, WDR1, ZC3H12D, ZCCHC12, ZFP91, ZNF132, ZNF32
